Organism: Homo sapiens
Source: Enrichr library LINCS L1000 Chem Pert
Set type: genes differentially expressed after treatment with a drug or compound
Resource: https://clue.io/

Up-regulated or higher (84):
- NSUN6 (NOP2/Sun RNA methyltransferase 6)
- RARB (retinoic acid receptor beta)
- LOX (lysyl oxidase)
- CLCNKB (chloride voltage-gated channel Kb)
- APOE (apolipoprotein E)
- CALU (calumenin)
- CIB2 (calcium and integrin binding family member 2)
- MIS18A (MIS18 kinetochore protein A)
- ITGB3 (integrin subunit beta 3)
- ST3GAL6 (ST3 beta-galactoside alpha-2,3-sialyltransferase 6)
- PMEPA1 (prostate transmembrane protein, androgen induced 1)
- NPAS2 (neuronal PAS domain protein 2)
- CCND2 (cyclin D2)
- EID1 (EP300 interacting inhibitor of differentiation 1)
- ATOSB (atos homolog B)
- LAMP1 (lysosome associated membrane protein 1)
- NPR2 (natriuretic peptide receptor 2)
- NPBWR2 (neuropeptides B and W receptor 2)
- ZNF512B (zinc finger protein 512B)
- PLS3 (plastin 3)
- ASB4 (ankyrin repeat and SOCS box containing 4)
- CDKN2D (cyclin dependent kinase inhibitor 2D)
- ZNF132 (zinc finger protein 132)
- NPR3 (natriuretic peptide receptor 3)
- PLXDC1 (plexin domain containing 1)
- MYCBP (MYC binding protein)
- UBE2C (ubiquitin conjugating enzyme E2 C)
- ATXN2L (ataxin 2 like)
- PKLR (pyruvate kinase L/R)
- PLP1 (proteolipid protein 1)
- RFPL2 (ret finger protein like 2)
- ASGR2 (asialoglycoprotein receptor 2)
- PPIB (peptidylprolyl isomerase B)
- RNASEH2A (ribonuclease H2 subunit A)
- DLEC1 (DLEC1 cilia and flagella associated protein)
- COPZ2 (coat protein complex I subunit zeta 2)
- PMP22 (peripheral myelin protein 22)
- PIGF (phosphatidylinositol glycan anchor biosynthesis class F)
- UBQLN2 (ubiquilin 2)
- QPCT (glutaminyl-peptide cyclotransferase)
- PLSCR2 (phospholipid scramblase 2)
- PNLIPRP2 (pancreatic lipase related protein 2 (gene/pseudogene))
- SF1 (splicing factor 1)
- RPL18 (ribosomal protein L18)
- AKAP7 (A-kinase anchoring protein 7)
- ABHD5 (abhydrolase domain containing 5, lysophosphatidic acid acyltransferase)
- NPAS1 (neuronal PAS domain protein 1)
- FAM234B (family with sequence similarity 234 member B)
- ALDH3A2 (aldehyde dehydrogenase 3 family member A2)
- DPT (dermatopontin)
- RACGAP1 (Rac GTPase activating protein 1)
- RERE (arginine-glutamic acid dipeptide repeats)
- SMNDC1 (survival motor neuron domain containing 1)
- PLXNA1 (plexin A1)
- PMPCA (peptidase, mitochondrial processing subunit alpha)
- PYY (peptide YY)
- ZNF329 (zinc finger protein 329)
- ITPK1 (inositol-tetrakisphosphate 1-kinase)
- BRCA2 (BRCA2 DNA repair associated)
- IGF2R (insulin like growth factor 2 receptor)
- ATP8B2 (ATPase phospholipid transporting 8B2)
- HLF (HLF transcription factor, PAR bZIP family member)
- ATP5F1D (ATP synthase F1 subunit delta)
- DPF2 (double PHD fingers 2)
- DIPK2B (divergent protein kinase domain 2B)
- ADSS2 (adenylosuccinate synthase 2)
- TGFB2 (transforming growth factor beta 2)
- PBX1 (PBX homeobox 1)
- SSTR3 (somatostatin receptor 3)
- IFT81 (intraflagellar transport 81)
- SLC22A1 (solute carrier family 22 member 1)
- KRT4 (keratin 4)
- SLC29A1 (solute carrier family 29 member 1 (Augustine blood group))
- TAF1A (TATA-box binding protein associated factor, RNA polymerase I subunit A)
- NR0B1 (nuclear receptor subfamily 0 group B member 1)
- NOX4 (NADPH oxidase 4)
- CTRB2 (chymotrypsinogen B2)
- LDB1 (LIM domain binding 1)
- BIRC3 (baculoviral IAP repeat containing 3)
- CORT (cortistatin)
- HACL2 (2-hydroxyacyl-CoA lyase 2)
- CEP72 (centrosomal protein 72)
- DR1 (down-regulator of transcription 1)
- IGFALS (insulin like growth factor binding protein acid labile subunit)

Down-regulated or lower (70):
- ABCA5 (ATP binding cassette subfamily A member 5)
- ABCA6 (ATP binding cassette subfamily A member 6)
- ADD3 (adducin 3)
- AFM (afamin)
- AMACR (alpha-methylacyl-CoA racemase)
- APOBR (apolipoprotein B receptor)
- ARHGAP25 (Rho GTPase activating protein 25)
- ARL4C (ARF like GTPase 4C)
- ASIC2 (acid sensing ion channel subunit 2)
- ATF6 (activating transcription factor 6)
- ATP6V1D (ATPase H+ transporting V1 subunit D)
- ATP9A (ATPase phospholipid transporting 9A)
- BBIP1 (BBSome interacting protein 1)
- BHLHE40 (basic helix-loop-helix family member e40)
- C1GALT1 (core 1 synthase, glycoprotein-N-acetylgalactosamine 3-beta-galactosyltransferase 1)
- C1QA (complement C1q A chain)
- C1QB (complement C1q B chain)
- CACNB1 (calcium voltage-gated channel auxiliary subunit beta 1)
- CALML5 (calmodulin like 5)
- CAPRIN1 (cell cycle associated protein 1)
- CCL19 (C-C motif chemokine ligand 19)
- CD47 (CD47 molecule)
- CDV3 (CDV3 homolog)
- CHD3 (chromodomain helicase DNA binding protein 3)
- CHIC2 (cysteine rich hydrophobic domain 2)
- COL19A1 (collagen type XIX alpha 1 chain)
- CTSD (cathepsin D)
- CTSE (cathepsin E)
- DAXX (death domain associated protein)
- DEGS1 (delta 4-desaturase, sphingolipid 1)
- DIAPH1 (diaphanous related formin 1)
- DKK3 (dickkopf Wnt signaling pathway inhibitor 3)
- DNAJB4 (DnaJ heat shock protein family (Hsp40) member B4)
- DSG2 (desmoglein 2)
- DTNA (dystrobrevin alpha)
- DUSP3 (dual specificity phosphatase 3)
- DYRK1B (dual specificity tyrosine phosphorylation regulated kinase 1B)
- EED (embryonic ectoderm development)
- EEF1D (eukaryotic translation elongation factor 1 delta)
- EIF2B3 (eukaryotic translation initiation factor 2B subunit gamma)
- EPHA3 (EPH receptor A3)
- EPS8L1 (EPS8 signaling adaptor L1)
- EVA1B (eva-1 homolog B)
- FBP2 (fructose-bisphosphatase 2)
- FERMT2 (FERM domain containing kindlin 2)
- FIS1 (fission, mitochondrial 1)
- GRIN1 (glutamate ionotropic receptor NMDA type subunit 1)
- HAVCR1 (hepatitis A virus cellular receptor 1)
- IARS2 (isoleucyl-tRNA synthetase 2, mitochondrial)
- IQGAP1 (IQ motif containing GTPase activating protein 1)
- JADE2 (jade family PHD finger 2)
- JMJD6 (jumonji domain containing 6, arginine demethylase and lysine hydroxylase)
- KAT6A (lysine acetyltransferase 6A)
- KLF9 (KLF transcription factor 9)
- LINC00574 (long independently transcribed non-coding RNA 574)
- LRP10 (LDL receptor related protein 10)
- METRN (meteorin, glial cell differentiation regulator)
- MISP (mitotic spindle positioning)
- NIPSNAP1 (nipsnap homolog 1)
- PCMT1 (protein-L-isoaspartate (D-aspartate) O-methyltransferase)
- PSMD2 (proteasome 26S subunit ubiquitin receptor, non-ATPase 2)
- RAB11B (RAB11B, member RAS oncogene family)
- SH3BP5 (SH3 domain binding protein 5)
- STUM (stum, mechanosensory transduction mediator homolog)
- TBP (TATA-box binding protein)
- TCERG1 (transcription elongation regulator 1)
- TERF2IP (TERF2 interacting protein)
- TIMP2 (TIMP metallopeptidase inhibitor 2)
- UTP25 (UTP25 small subunit processome component)
- YJU2 (YJU2 splicing factor homolog)

Gene list: CPC008 PC3 24H-BRD-K92158425-10.0
